# Pravastatin (sodium)_RKO

Organism: Homo sapiens
Source: Harmonizome dataset Tahoe Therapeutics Tahoe 100M Perturbation Atlas
Set type: drug perturbation
Association: gene-drug perturbation associations by differential expression of gene following drug perturbation
Measurement: gene expression by RNA-seq

Pravastatin (sodium) perturbation in RKO cell line (Tahoe Therapeutics)

Increased expression (100):
HSP90AB1 PBX3 RPS12 FRMD4A GBE1 NAV3 RPL37A RPS3 HSP90AA1 STC1 SET RPS6 BIRC6 RPS8 CRIM1 LAMB3 WDR43 AKAP12 ELL2 TPD52 KMT2C DSCAM NAP1L1 DGKI BBX
ITGB1 P4HA1 AGAP1 FLNB MMAB PRKRIP1 UBA6 RPS17 HDAC9 UPP1 CACNA2D1 SRRM2 MXI1 TRIO S100A2 MAST4 EEF1A1 PSME4 FEZ2 RPL30 NPM1 OGA ZFP36L1 ANP32B ADAM9
RASA2 EIF3A PNISR TAF1D NAV2 HSPD1 PRRC2C ANO6 ZEB1 GIGYF2 ITPR1 PRPF40A RBPJ HIVEP2 ADAM17 SBF2 BZW1 RPL5 RPL18 ARFGEF3 SSR3 SNX9 YEATS2 RLF IGF2BP2
HMGA2 HNRNPR RPS27A RUNX1 HSPA9 VIM EGLN1 SRSF11 DST ACTR3 DENND4C FOXJ3 KDM7A RERE ANKRD12 CAPRIN2 PTEN PGK1 SMYD3 OXR1 BNIP3L HNRNPU RBM26 AFDN RIPK2

Decreased expression (100):
- PABPC1 (poly(A) binding protein cytoplasmic 1)
- GAPDH (glyceraldehyde-3-phosphate dehydrogenase)
- ACTG1 (actin gamma 1)
- ABL2 (ABL proto-oncogene 2, non-receptor tyrosine kinase)
- EGR1 (early growth response 1)
- HSPA5 (heat shock protein family A (Hsp70) member 5)
- IARS1 (isoleucyl-tRNA synthetase 1)
- HMGA1 (high mobility group AT-hook 1)
- DLC1 (DLC1 Rho GTPase activating protein)
- SP100 (SP100 nuclear body protein)
- LOC112694756 (uncharaterized LOC112694756)
- NABP1 (nucleic acid binding protein 1)
- RAB7A (RAB7A, member RAS oncogene family)
- ANKRD17 (ankyrin repeat domain 17)
- PHLDA1 (pleckstrin homology like domain family A member 1)
- MCTP1 (multiple C2 and transmembrane domain containing 1)
- SGMS2 (sphingomyelin synthase 2)
- ARIH1 (ariadne RBR E3 ubiquitin protein ligase 1)
- FRMD6 (FERM domain containing 6)
- PARP14 (poly(ADP-ribose) polymerase family member 14)
- GNB1 (G protein subunit beta 1)
- SEMA3A (semaphorin 3A)
- RPLP0 (ribosomal protein lateral stalk subunit P0)
- MT2A (metallothionein 2A)
- RPL8 (ribosomal protein L8)
- RPS15 (ribosomal protein S15)
- INTS6 (integrator complex subunit 6)
- STAT1 (signal transducer and activator of transcription 1)
- JMJD1C (jumonji domain containing 1C)
- HSP90B1 (heat shock protein 90 beta family member 1)
- TUBB4B (tubulin beta 4B class IVb)
- SERPINE1 (serpin family E member 1)
- SPRED2 (sprouty related EVH1 domain containing 2)
- PRRC2B (proline rich coiled-coil 2B)
- RPL12 (ribosomal protein L12)
- MX1 (MX dynamin like GTPase 1)
- ERBIN (erbb2 interacting protein)
- HLA-C (major histocompatibility complex, class I, C)
- MAP1LC3B (microtubule associated protein 1 light chain 3 beta)
- EIF3H (eukaryotic translation initiation factor 3 subunit H)
- FUS (FUS DNA/RNA binding protein)
- RNF19A (ring finger protein 19A, RBR E3 ubiquitin protein ligase)
- AGO2 (argonaute RISC catalytic component 2)
- TPT1 (tumor protein, translationally-controlled 1)
- EIF1 (eukaryotic translation initiation factor 1)
- RIGI (RNA sensor RIG-I)
- IL6ST (interleukin 6 cytokine family signal transducer)
- DYNC1H1 (dynein cytoplasmic 1 heavy chain 1)
- AHNAK (AHNAK nucleoprotein)
- STAU1 (staufen double-stranded RNA binding protein 1)
- IFI16 (interferon gamma inducible protein 16)
- ANXA2 (annexin A2)
- WNT2B (Wnt family member 2B)
- EMP1 (epithelial membrane protein 1)
- IQGAP1 (IQ motif containing GTPase activating protein 1)
- RPS11 (ribosomal protein S11)
- PKM (pyruvate kinase M1/2)
- ATF6 (activating transcription factor 6)
- CALR (calreticulin)
- MAP4 (microtubule associated protein 4)
- UGGT2 (UDP-glucose glycoprotein glucosyltransferase 2)
- ADAR (adenosine deaminase RNA specific)
- PSMB7 (proteasome 20S subunit beta 7)
- DIAPH3 (diaphanous related formin 3)
- CUL1 (cullin 1)
- ATXN2L (ataxin 2 like)
- JUN (Jun proto-oncogene, AP-1 transcription factor subunit)
- LOC102724023 (glutamine amidotransferase class 1 domain containing 3B)
- PDIA3 (protein disulfide isomerase family A member 3)
- KHDRBS1 (KH RNA binding domain containing, signal transduction associated 1)
- ATP2A2 (ATPase sarcoplasmic/endoplasmic reticulum Ca2+ transporting 2)
- CDK17 (cyclin dependent kinase 17)
- ASAP1 (ArfGAP with SH3 domain, ankyrin repeat and PH domain 1)
- PLSCR1 (phospholipid scramblase 1)
- RAB1A (RAB1A, member RAS oncogene family)
- RPS6KA3 (ribosomal protein S6 kinase A3)
- HNRNPC (heterogeneous nuclear ribonucleoprotein C)
- BLZF1 (basic leucine zipper nuclear factor 1)
- ALCAM (activated leukocyte cell adhesion molecule)
- RPS5 (ribosomal protein S5)
- TBL1XR1 (TBL1X/Y related 1)
- DGKH (diacylglycerol kinase eta)
- FOXN2 (forkhead box N2)
- HSF1 (heat shock transcription factor 1)
- SHC1 (SHC adaptor protein 1)
- LDHA (lactate dehydrogenase A)
- EEF1D (eukaryotic translation elongation factor 1 delta)
- ZNFX1 (zinc finger NFX1-type containing 1)
- GFPT2 (glutamine--fructose-6-phosphate transaminase 2)
- RCOR1 (REST corepressor 1)
- DDX60L (DExD/H-box 60 like)
- EEF2 (eukaryotic translation elongation factor 2)
- POLR2A (RNA polymerase II subunit A)
- LAP3 (leucine aminopeptidase 3)
- ARF1 (ARF GTPase 1)
- PMP22 (peripheral myelin protein 22)
- GLG1 (golgi glycoprotein 1)
- CHCHD2 (coiled-coil-helix-coiled-coil-helix domain containing 2)
- PPP1R10 (protein phosphatase 1 regulatory subunit 10)
- ZZZ3 (zinc finger ZZ-type containing 3)
